Organism: Homo sapiens
Source: Enrichr library LINCS L1000 Chem Pert
Set type: genes differentially expressed after treatment with a drug or compound
Resource: https://clue.io/

Up-regulated or higher (19):
ADH5, APOC4, ARHGAP28, ASGR2, ATP2C1, BATF, CA12, CBFA2T2, CLPX, CR2, CRTC3, CRY2, DLGAP4, DSG2, EP400, NAXD, NOTCH1, OGFRL1, SH3BP5

Down-regulated or lower (7):
CRB1, ATP2A3, ATXN2L, DPF2, LHCGR, PPAT, FAM234B

Set: CPC012 HT29 6H-BRD-K82971429-10.0
